Tofacitinib (citrate)_NCI-H2347
Homo sapiens, Harmonizome dataset Tahoe Therapeutics Tahoe 100M Perturbation Atlas

Tofacitinib (citrate) perturbation in NCI-H2347 cell line (Tahoe Therapeutics)

Set type: drug perturbation
Association: gene-drug perturbation associations by differential expression of gene following drug perturbation
Measurement: gene expression by RNA-seq

Increased expression (100):
HSP90B1, HSPA5, PABPC1, FTH1, NDRG1, NPM1, NAMPT, HSP90AB1, BHLHE40, ERO1A, FN1, FTL, EEF2, CANX, MARCHF6, HMGB2, RNF145, HSP90AA1, CTNNB1, CALR, RPS3, FAM13A, NAP1L1, HNRNPH1, CALM2,
KDM3A, MAP4K5, MATR3, GARS1, RAD21, EIF1, HNRNPA1, CCNL1, DYRK1A, FXR1, HNRNPU, USP3, SLC38A1, PTMA, ELL2, TSC22D2, RBM39, ATP1B1, RBM25, LAMC2, HSPA8, DHX15, HSPA9, APP, DDIT4,
RLF, KMT2E, PJA2, BZW1, FHIP1A, TFG, ANXA5, EIF3E, NUP58, TRA2B, MAL2, ZNF292, ITGB1, TPR, ZFAND3, RPS2, VEGFA, SLC2A3, RHEB, ARRDC3, YTHDC1, YBX1, TRA2A, TAF1D, UBR5,
PPP1R15A, PUM1, RTN4, G0S2, RSRC2, WAC, ANKRD28, TBL1XR1, DHX9, SREK1, GPBP1, RPL9, SLMAP, TPT1, CAPZA2, G2E3, RPL11, BRD2, RYBP, RPS12, QKI, RNASE3, PTP4A2, RPL7, UBE2D3

Decreased expression (100):
TMSB10, ITGA2, LPP, IFI27, POTEF, FBXO32, EXT1, IFI6, LIMCH1, EFNA5, ISG15, KRT7, PARP14, ZSWIM6, SOX4, IFI16, CCND1, VCL, IFITM3, ZFP36L1, GAPDH, RNF213, IFITM1, NAV2, ZBTB20,
PDLIM5, MX2, ARHGAP20, LY6E, CSTB, MAP3K13, FBXO34, ALCAM, RAI14, MDK, SAMD4A, HLA-B, MAML2, F3, PGBD5, ETV6, MYO1E, TEAD1, ARHGEF3, RALGPS2, PALLD, HSPB1, HLA-A, LMO7, ERBIN,
UBE2H, SEC31A, TPM4, MAP1B, PLSCR1, FAM3C, ABCA1, TNFRSF21, MACC1, KRT8, KRT19, PPP2R3A, IFIH1, AKAP13, BASP1, SLC20A2, SCFD1, MCU, FNIP1, RAB11FIP1, MGST1, ANKIB1, S100A10, TAPBP, RAD51B,
INPP4B, RBM47, RBMS3, S100A6, RIGI, LGALS3, CUX1, MYO6, OCLN, RRBP1, MKI67, IFIT3, ARHGAP5, DDX60L, SMURF1, PICALM, GNAS, CTSD, FRMD5, TM4SF1, ITCH, SPATS2L, SAMD12, BLZF1, GOLGB1
